Organism: Homo sapiens
Source: CM4AI KOLF21J CRISPRi Gene Perturbation Atlas, Harmonizome

Up-regulated genes (266):
ADH7, MIOX, TTBK1, ENPP4, ANKRD61, CYP2C8, LRRC56, VRK2, IL22RA1, SPINK14, HTR6, ADH1A, EEIG2, PRDM16, P2RX3, GSTT2B, GRM2, ERICH3, TEX53, CFAP61, C5orf58, PRICKLE4, GMPPA, ASB5, PSORS1C1,
IPCEF1, HCK, POPDC3, NUPR1, TMEM236, F10, BPIFC, NT5C1B, WFDC11, PGR, MPZ, FGF4, DCLK3, UAP1L1, AMBP, AZI2, IGSF23, PEX12, HSH2D, CLNK, LIN7A, CLEC9A, TNFSF9, OXT, GPR68,
GPR149, C17orf114, FRK, ACTG2, ZGLP1, CD53, LAMB4, TRADD, OTULINL, ZNF233, IL1R1, ZNF324B, P2RX2, BTN1A1, SLITRK1, PTGER4, SLC2A2, ATP6V1G1, PRR22, MYLK2, MYH2, RASA4B, DNAAF1, NOS2, EFCAB12,
PRMT7, TRIM17, IL19, ZC3H11C, ADAMTSL2, C2CD4B, TSKS, CCL27, SH2D7, TNFRSF19, DAPL1, FSD2, P2RY6, HTR3B, C2CD4D, TIE1, TRPM8, AQP7, AQP6, FAM229A, INAFM1, PCYT2, IL34, ADGRF3, SH2D4B,
TMCC1, SVEP1, HPR, RTKN, PCDH8, DDX53, TNIK, AIM2, ENTPD3, TG, SEPTIN14, PVALEF, C16orf89, ENDOU, HSBP1L1, IL23A, TMEM86B, MLANA, LHCGR, LMOD2, NUTM2B, CTSO, SOX30, SLCO2B1, LRRC38,
INPP5J, SNF8, ATOH1, NPIPA6, TMEM191C, MYF5, TTLL13, LYSET, NXPE1, RAD51AP2, CXCR4, ARL9, GREM1, NBAS, TUBB1, ZNF771, PCDHA7, WNK2, XKR9, PDK4, TRNAU1AP, MUCL1, PAX7, RNASEH2C, CHST2,
KCNG2, COL17A1, VN1R1, AMH, CD5, HSPB6, RNASE9, ELFN2, GARIN1A, CCR6, MYBPC1, DNAJB11, WNT4, CSMD3, NTAQ1, NCF2, PTPRB, CDH20, ATP6V0A2, FOXF2, C1orf232, WDR53, CCDC50, BIRC3, COLEC11,
SERPINB8, DNAAF8, TSPAN19, RAMP2, VENTX, TMEM204, WEE2, FNDC7, CACNG3, SPMIP2, ARMCX6, AVPR1A, AOC3, CYGB, LEAP2, KLHDC9, NOS1AP, SMIM17, RAD21L1, MUC16, MAGI1, H1-1, FAM181B, GFRA3, MUC22,
RUNDC3A, CXCL14, CDCP2, SCG2, ZC3H11A, ERMN, SCRN2, POU4F1, NXPH3, DHFR, ACSL6, AGBL3, ACTL8, STAP2, PRKAB1, TNNI1, NPIPA8, NAT1, ACSM1, POU5F2, FMO3, AGTR1, ZNF835, NOS3, ARV1,
NCS1, PRSS22, TMPRSS12, FGF8, FMC1, GABRR3, GRK7, VCX, WFDC1, PLA1A, CCDC28B, GPR39, ZNF404, CCDC27, FAM86B2, SPATA9, ACSS1, HTR2C, CFB, CRX, GAGE10, WNT9B, GSTM5, MYL3, ACER1,
GPRASP1, FAM209B, FGL1, MRPL38, RXFP1, OGN, ZNF225, SLC22A9, RORC, IRX3, ADAM32, OSBPL2, LRRK2, AFMID, OLFM4, S100G

Silenced gene: ATXN7L2
